Organism: Homo sapiens
Source: Harmonizome dataset LINCS L1000 CMAP CRISPR Knockout Consensus Signatures
Set type: gene perturbation
Association: gene-gene associations by differential expression of gene A following perturbation of gene B
Measurement: gene expression by L1000 assay

Increased expression (250):
CA2, SCGB2A1, CXCL8, CCN2, JMJD6, HSPA1A, RGCC, F3, GAS1, AZGP1, SCGB2A2, MBD1, NAT1, SCGB1D2, MUC5B, DDX21, PEG3, ANXA1, HSPH1, SERPINA5, PHLDA1, ABCG2, SLC2A3, KLF6, CYBA,
NT5E, FCGBP, TPBG, CLEC11A, BHLHE41, KRT23, RBM34, BAG3, PDE4B, CP, MTUS1, GLUL, FABP5, AKAP12, AZIN1, PLP1, DUSP1, PLK2, HACD3, ATF3, XIC, NOLC1, GABRP, PLAUR, TFDP1,
SLC4A4, SERPINB1, MAFB, S100A9, RBMS1, EMP1, PMAIP1, GRAMD2B, OPHN1, MYBPC1, LAMP5, DNAJA1, RABGGTB, G0S2, ITM2C, SLC39A14, TNFAIP6, MMP1, DKK1, CD14, SPRY2, SFRP4, SYBU, PELI1, TFRC,
TPM4, MCL1, ESR1, INSR, MUC16, NR4A2, EGR3, PTPRN2, CACYBP, S100P, CEACAM1, PAPSS2, HSP90AA1, SLC25A32, TCP1, PTTG1IP, ENOPH1, MAFF, ABAT, ADGRG2, RUNX1, BEX1, MRPL18, PBX3, TAGLN,
B4GALT4, HSPA9, PER2, MT1X, GCNT3, SNAPC1, PCSK5, PKP2, NHERF1, CCDC68, LAMA2, AEBP1, LEPROT, CFH, TCN1, DCN, TIMP3, RGS4, EIF5, SLC1A1, CBFB, ASRGL1, MXRA5, NIP7, EGR2,
EIF6, GCH1, PDGFRL, TWIST1, PRNP, C3, AMH, TFAP2C, TMPRSS4, EVI2A, OLFML3, PCSK1N, RAB11FIP1, ARL14, BTG3, DCPH1, ZNF706, IFRD2, TANK, COL10A1, CLDN10, HSPA4L, DNAJB9, SLC35D1, P2RX5,
THBS4, MMP11, ELOVL2, GNAQ, MFAP5, COL6A2, VTN, TM4SF4, LGALS13, OXA1L, UBE2B, HSPE1, IL6ST, SLPI, PUDP, PMP2, CFDP1, IFI27, ELF1, POLR3G, MAPT, PTPRZ1, EBNA1BP2, WWP1, B3GNT2,
ZNF423, ALB, MFAP2, PSAT1, UCP2, CAST, ACKR3, SNAI2, ETV5, SULF1, IGF1R, ISG20, GRAMD1C, PLLP, SRPX2, CCL4, PLPP3, HBEGF, PRSS23, SLC1A3, EIF1AX, HSPA2, CANX, ZNF331, PDZK1,
NINJ1, SLC43A3, PLSCR4, SLC31A2, CST1, CHORDC1, CUL4A, PYCARD, FAM169A, SSPN, IER3IP1, GUCY2C, GLT8D2, PFKFB3, EEF1A2, YIPF5, EMC2, BCAS1, HHEX, PIR, GADD45B, PIP, RIPK2, KRT15, CFI,
NT5C2, STOM, COL5A1, FGF1, IL1R2, DDX3X, CCL20, PITX1, MX1, FCGR2A, SLC39A6, TFF2, FDX1, IPO7, CNOT7, EIF5A, SERPINA1, MEN1, WEE1, CREM, ABCD3, ATP6V1C1, NXF1, RHOF, FMOD

Decreased expression (249):
GNAS PCP4 NMU PRAME MAP7 CHKB JCHAIN REG3A ATP8A1 SFTPB DEFA5 POLG2 GNG11 QPCT SFTPA2 KDM5D DEFA6 TMEM158 AKR7A2 EIF1AY REG1A OLFM4 FUCA1 G6PD AQP1
NIBAN1 RPS4Y1 IGFBP2 SLC37A4 GALNT7 EFR3A TGFBI CPA3 ACP3 GAPDH KCNS3 SLC6A8 MAOA RAD23B EPHB2 TYRP1 LGR5 SPOCK1 ANO10 ATP5F1E LDOC1 REG1B NETO2 BCL11A ADARB1
GARS1 DACH1 DEGS1 ODC1 TPSAB1 RNF43 TLE4 CDH3 COCH NRN1 CXCL13 IL13RA2 LMO3 SFTPD GGH MRPS2 CTSH TBL1X RDH11 LAMC1 IDO1 SFTPC NELFCD GPNMB AMACR
PRSS3 EMX2 TGM2 CPB1 SOCS2 NPR3 APLP2 POMZP3 GALNT11 FAM13A NPY S100A2 ACKR1 AKR7A3 EFNB2 MICALL1 ARF3 SERPINI1 UGT2B17 ATP2B4 CXCL9 MTCL1 CPS1 LRBA PRUNE2
NBL1 HOPX ADGRA3 CTNND1 RPL12 OS9 NDRG3 STK32B CCND2 NPC2 HPCAL1 CADM1 DHRS1 VCAM1 INPP5A DCLK1 ACE2 SPINK2 GGT1 GANAB NEUROD1 PCCA LUZP1 CDC42EP3 IMPA2
GALNT3 SYNGR3 CD151 DNASE1L3 DHCR7 AHNAK2 OTUD3 RAC1 RERE SOX11 ALOX5 EIF2AK2 LRP2 MIOS PDGFC FGFR3 CDH6 HDDC2 CLCA1 GLS ALDH3A2 KIF20A SLC2A4RG CCDC47 RPN2
COXFA4 PKP1 TM7SF2 NFE2L2 SSBP2 AGBL5 SLC33A1 NUDT1 PLCB4 LAMA5 LDHB KCNJ15 CD46 KLK3 GTF2IRD1 COL4A6 PIEZO1 ARMCX5 MAF FCMR PRSS8 ATP9A TACC3 GLB1L2 BAZ2B
CYTL1 CD8A CERK PRKCA EPHA4 EIF3L SORT1 RPL29 PLAGL1 KRT6A USP48 RNF167 ARL2 TFPI2 ZSCAN16 PRKCZ SIDT2 PCYOX1L BBS1 PAN2 SLC25A14 MTMR1 HLA-A LAMP3 CCL19
MET TRAF5 NCKIPSD CDK19 CCNI KLK2 GPC4 NDUFB1 MAGED1 DUOX2 SQLE DEPP1 RPS5 MAGEA3 NPTX1 CLCN3 SNX11 GSTT1 RPL22 REPIN1 SLC17A3 ABCC4 TAL1 MID1 LANCL1
CASC3 CRLF1 METTL5 SLC47A1 CENPU TADA3 ARG2 CIT THOC5 ACOT9 ZDHHC4 GNG10 FCN3 DVL1 SUOX TKTL1 LBH E2F2 DCAF8 SCGB1A1 ID1 MB STK38L PNOC

Set: RNF186
ring finger protein 186.  (NCBI Entrez Gene Database, 54546)
Link: https://ncbi.nlm.nih.gov/gene/54546
